BRD-A62025033_temsirolimus [CI779]_SW620_6.0_h_10.0_um
Homo sapiens, Harmonizome dataset LINCS L1000 CMAP Signatures of Differentially Expressed Genes for Small Molecules

Set type: small molecule perturbation
Association: gene-small molecule associations by differential expression of gene following small molecule perturbation
Measurement: gene expression by L1000 assay

Increased expression (40):
- 1060P11.3
- AMIGO2 (adhesion molecule with Ig like domain 2)
- ANXA1 (annexin A1)
- ARMCX1 (armadillo repeat containing X-linked 1)
- ASNS (asparagine synthetase (glutamine-hydrolyzing))
- ASS1 (argininosuccinate synthase 1)
- ATF3 (activating transcription factor 3)
- CFD (complement factor D)
- CHI3L1 (chitinase 3 like 1)
- CLDN10 (claudin 10)
- CLEC2B (C-type lectin domain family 2 member B)
- DDIT4 (DNA damage inducible transcript 4)
- DOK5 (docking protein 5)
- FOLR1 (folate receptor alpha)
- GPNMB (glycoprotein nmb)
- HOXD1 (homeobox D1)
- INHBE (inhibin subunit beta E)
- KRT19 (keratin 19)
- NMU (neuromedin U)
- ORC1 (origin recognition complex subunit 1)
- PCSK1 (proprotein convertase subtilisin/kexin type 1)
- PDE4B (phosphodiesterase 4B)
- PHC1 (polyhomeotic homolog 1)
- PLA2G4A (phospholipase A2 group IVA)
- PLIN2 (perilipin 2)
- QPCT (glutaminyl-peptide cyclotransferase)
- RECQL (RecQ like helicase)
- RTN2 (reticulon 2)
- SERPINB5 (serpin family B member 5)
- SGK1 (serum/glucocorticoid regulated kinase 1)
- STS (steroid sulfatase)
- SULF1 (sulfatase 1)
- TFAP2C (transcription factor AP-2 gamma)
- TFPI2 (tissue factor pathway inhibitor 2)
- THBS2 (thrombospondin 2)
- TMSB15A (thymosin beta 15A)
- TRIB3 (tribbles pseudokinase 3)
- TXNIP (thioredoxin interacting protein)
- VAMP1 (vesicle associated membrane protein 1)
- VTCN1 (V-set domain containing T cell activation inhibitor 1)

Decreased expression (26):
- CXCL14 (C-X-C motif chemokine ligand 14)
- H2AX (H2A.X variant histone)
- KCTD12 (potassium channel tetramerization domain containing 12)
- TGFBR2 (transforming growth factor beta receptor 2)
- SHLD2 (shieldin complex subunit 2)
- CA2 (carbonic anhydrase 2)
- NFKBIA (NFKB inhibitor alpha)
- MARCKS (myristoylated alanine rich protein kinase C substrate)
- CDC25A (cell division cycle 25A)
- XPNPEP1 (X-prolyl aminopeptidase 1)
- GNA11 (G protein subunit alpha 11)
- SFRP4 (secreted frizzled related protein 4)
- TSPAN8 (tetraspanin 8)
- CYTL1 (cytokine like 1)
- SAC3D1 (SAC3 domain containing 1)
- CHERP (calcium homeostasis endoplasmic reticulum protein)
- UBE2S (ubiquitin conjugating enzyme E2 S)
- ST7 (suppression of tumorigenicity 7)
- GRWD1 (glutamate rich WD repeat containing 1)
- PTDSS1 (phosphatidylserine synthase 1)
- TSPAN3 (tetraspanin 3)
- TARBP1 (tRNA guanosine 2 -O-methyltransferase TARBP1)
- CDC20 (cell division cycle 20)
- SPARCL1 (SPARC like 1)
- POLE2 (DNA polymerase epsilon 2, accessory subunit)
- RAMP1 (receptor activity modifying protein 1)
